Genes Down-Regulated In Striatal Expression In Vehicle Treated PDE10A KO Mice Vs WT Mice GSE40377
Homo sapiens, Enrichr library HDSigDB Human 2021

Study: GSE40377
Set type: gene signatures collected for Huntington's disease research
Resource: https://www.hdinhd.org/

Genes (12):
- OTOF (otoferlin)
- KCNS2 (potassium voltage-gated channel modifier subfamily S member 2)
- GASK1B (golgi associated kinase 1B)
- RASGEF1C (RasGEF domain family member 1C)
- CLSPN (claspin)
- PTPRVP (protein tyrosine phosphatase receptor type V, pseudogene)
- CASKIN1 (CASK interacting protein 1)
- SYT9 (synaptotagmin 9)
- TNNT2 (troponin T2, cardiac type)
- NEU2 (neuraminidase 2)
- AGO4 (argonaute RISC component 4)
- FST (follistatin)
